Lamotrigine
Homo sapiens, Enrichr library LINCS L1000 Chem Pert Consensus Sigs

Set type: genes differentially expressed after treatment with a drug or compound
Resource: https://maayanlab.cloud/sigcom-lincs/#/Download

Up-regulated or higher (245):
MELK, SLC4A4, RNASE6, GPM6A, UBE2G2, HMMR, MAGI2, IL33, HSD11B2, NUP37, SCGB2A1, PPP2R3C, STMN1, UQCRC2, CASP1, ZNF395, GRIA2, UBE2E3, CLDN8, MCM2, CCL4, TOX3, SPRR1B, TMEM14A, CXCL10,
MTHFD1, CAST, HPRT1, CNN3, BBOX1, LGR5, ACOT7, MECOM, RCN2, GUCY1A1, CD200, MAD2L1, DIPK1A, RRP8, TYMS, LCN2, CD69, KRT6B, CDC20, PPID, TSPAN12, IL1RAP, HPGD, GJA1, FABP5,
RTN1, CXADR, KRT13, GINS2, HOXB2, CXCL11, PTPN3, PRIM1, FAM149A, PRC1, GNAS, PLN, GINS1, CHL1, CRIP1, GGH, COL4A3, PTPRN2, RGCC, DERA, SST, DCK, ADM, CD59, NDUFA9,
MCM4, RPA3, MRPS16, LYRM4, RBM3, ARL3, BTG3, LTF, DKK1, SLIRP, CXCL12, KIF20A, RRM2, CCNA2, HSPA8, POLE2, LAMP3, APOBEC3B, KRT6A, SPARCL1, SERPINB1, KRT5, KLHL9, ADD3, PCOLCE2,
HMGB2, CDKN3, NDUFAB1, COG7, LSM2, CYTIP, IDH2, OAS1, KIF4A, PDZD2, HNMT, TBXA2R, PLAT, RANBP1, UBE2C, PRDX4, P3H2, TNFSF10, ROBO1, RCAN1, DUSP2, LAP3, S100A8, RCAN2, NUP85,
DEFB1, ZIC1, SNX10, ID4, GNA15, CSTA, LMNB1, NETO2, PGAP3, SSR3, KIFAP3, LRRC37A3, CA2, FILIP1L, ADSL, HILPDA, ALOX5AP, PGAM1, CEACAM1, S100A7, CRELD2, SLC25A12, CSRP2, CDK1, ZWINT,
CHEK2, PLA2G4A, NUSAP1, GBP1, WDR7, TCEAL9, EHF, POLR2D, RPS5, ATP5F1C, CLCA4, HPF1, MMP1, HOPX, TMEM47, POSTN, S100A2, DEPP1, AK4, NDUFB6, RSL1D1, IDO1, SLC2A5, SERPINI1, SERPINB3,
SAMSN1, PLGRKT, FABP7, PTTG1, SCG2, RARRES1, THBS1, PCLAF, SSPN, PKM, GRB7, PLSCR1, EMX2, PROM1, RAD54B, NT5E, HAT1, GOLT1B, ID3, PSMB4, MPZL2, TPX2, GIMAP4, ALOX5, BIRC5,
STOML2, TSC22D1, RACGAP1, PUF60, BAMBI, AQP3, S100A9, JPT1, COMMD8, RGS1, RPS4Y1, SPP1, MRPL15, MCM5, ACTA2, TCF21, BCL2A1, SCRG1, SNRPD1, PIP5K1B, CXCL9, FRZB, FGFR3, HDGFL3, OGFOD3,
RAB25, HOXB7, CKS1B, PBLD, FOCAD, CCNB2, HIGD1A, IL17RB, ARNT2, VBP1, PLK1, MALL, SDC1, PCK1, MED28, ITGAE, DUT, PFKL, CCT2, DLGAP5

Down-regulated or lower (242):
AACS, ABCF3, ACADVL, ACBD3, ACSL1, ACSL3, AFF1, AHNAK, AKAP8, AKR1C1, AKR1C2, AKR1C3, AMDHD2, APOD, APPBP2, ARHGAP45, ARID1A, ARID4B, ATG2A, ATG9A, ATP13A1, BBX, BPIFA1, BRD2, BRD4,
C4BPB, CALCOCO1, CAMKK2, CAPN2, CCND3, CD55, CDIPT, CDK5RAP3, CDKN1A, CES1, CGA, CLCN7, CLN3, CLSTN2, CNPY3, COL14A1, COL4A2, CPS1, CREB1, CRISPLD2, CTH, CTSA, CTSD, CTSL, CTSZ,
CTTN, CUX1, CYBA, CYP1B1, CYP2E1, CYP51A1, DCLK1, DHCR24, DHCR7, DUSP4, DYNLT3, DYRK3, ECE1, EEIG1, EIF2AK3, EIF4G1, ELOVL5, EPHX1, ESR1, ESYT1, F5, FADS1, FADS3, FAM120A, FAM50A,
FBP1, FBXO11, FBXO2, FOXO3, FOXO4, FTH1, FURIN, FYN, G6PD, GABARAPL1, GALNT6, GAS7, GLA, GOLGA8A, GPC1, GPNMB, GRINA, GULP1, HERPUD1, HHEX, HMGCS1, HMOX1, HOXC6, IGF1R, IGF2R,
IGFBP4, IGFBP5, IGFBP6, IL6ST, INPPL1, INSIG1, INSR, IPO13, IRS1, ISCU, ITPR3, KDELR3, KLHL24, KLK11, KMT5B, LEF1, LEPROT, LONP2, LPIN2, LRRFIP1, LSR, MAGEA1, MAPKAPK2, MBP, MCOLN1,
MED13, MGAT4B, MGLL, MGP, MICAL1, MMP2, MZB1, NBPF10, NCOA3, NECTIN2, NFATC4, NFIC, NFIL3, NOTCH1, NOTCH2, NOTCH2NLA, NPC1, NPIPA1, NR2F2, NSDHL, NTS, OPLAH, OPN3, OSBPL9, PDGFRL,
PEG10, PGGHG, PHACTR2, PHF1, PIEZO2, PIP, PLAAT3, PLD3, PLIN2, PMEPA1, POLG2, POR, PPFIA1, PRKCZ, PXDN, RAP2A, RAP2B, RBP4, RDH11, RETREG1, RETREG2, RETSAT, RNASET2, RNF103, RPS6KC1,
RRAGC, RRBP1, RUNX3, S100A11, SACM1L, SCD, SCGB2A2, SEC62, SERINC5, SERPINA5, SFRP1, SFTPB, SGK1, SH3BP4, SH3BP5, SIDT2, SLC16A6, SLC26A2, SLC2A6, SLC38A1, SLC39A8, SLC46A3, SLC7A11, SLC7A8, SLCO3A1,
SLIT2, SNRNP70, SOAT1, SPON2, SQLE, SQSTM1, STAG2, STK38, STX4, SULT1A1, TBC1D9, TBL1X, TBX3, TCF7, TENT5A, TFF1, TFPI2, TGFBR2, THBS4, TIMP1, TM4SF4, TM9SF3, TNFRSF10B, TPD52L1, TRIB3,
TRIM22, TTC39A, TXNRD1, UCP2, VAMP1, VAT1, VNN1, VTCN1, WDTC1, WIPI1, ZBTB18, ZC3H11A, ZC3HAV1, ZHX2, ZNF281, ZNF331, ZNF91
